Organism: Homo sapiens
Source: CM4AI KOLF21J CRISPRi Gene Perturbation Atlas, Harmonizome

Up-regulated genes (220):
HNRNPH1, WFDC9, CRX, GJA3, OR2AJ1, ZNF385C, CACNA1I, SH2D6, SULT6B1, CCDC154, YIPF7, SLC25A45, KATNAL2, CYP2E1, RAPSN, THEM6, KCNE1, SPIN2A, EVI2A, PSMG2, PTGER3, NCOA7, CSNK1D, UNC13C, PCP2,
PRPF18, P2RY6, ABI3BP, ELOVL3, NAAA, OLFML2A, SMIM23, MYOC, ITGAD, DYNAP, CXorf58, C5orf46, WASF2, B3GNT6, TAF9B, STK31, CFAP97D2, CHRNA1, CTSO, LMX1B, MTX1, C7orf57, APOH, ZNF835, MBD3L1,
FOSB, CARS1, RHOG, CFAP107, TTC4, PDK1, H3-5, HMGCLL1, ARFIP2, MBLAC2, LCP2, CHRND, CYSLTR1, GAST, PALM, PCARE, CEBPB, SLC46A3, NCMAP, MEP1B, NLRP5, OR52E6, STRC, CLDN9, SPAG8,
GCGR, ZNF366, TEX36, PDIA2, CABP7, SLC5A8, TMEM191B, MYADM, RBP4, STEAP3, HTR6, P2RY2, NHLRC1, SP5, VIPR2, CTXND2, ETV7, SERPIND1, H4C9, C8orf74, ASB5, HCRTR1, SPRN, HES7, SLC6A4,
GBP6, TOLLIP, RASD2, GPT, CHRNA2, ROR1, CORO6, GARIN1B, OR2AT4, RIC1, CLEC1A, AIPL1, PVRIG, EPHA10, NOTCH3, TRPV5, OR2A1, ADGRE1, DENND3, ANXA2R, S100A5, SPMIP9, CRB1, TSNAXIP1, MUSK,
CELA3B, KCNJ1, NMRAL1, ZFP41, OR10A2, CPD, SERPINC1, MYH8, DRD5, NMB, RPF1, DMP1, TROAP, PCDHGA2, SPAAR, SLC9B2, PLCL2, GPRC5A, WEE1, VSX2, C2CD4B, MSANTD1, TMEM161A, UTS2, SCAMP3,
PCSK1, VWA2, TMEM100, KCNU1, MIP, PLIN1, TNFSF4, TNNI2, GSDMA, ASPA, ZNF142, NECTIN4, VPS52, USP26, SF3A1, OR2J2, FOXE3, SLC38A8, CD300A, TPH1, CCDC47, CPHXL, ADAM2, UGP2, MRGPRE,
CCR6, LY96, C17orf58, KCNRG, MFAP5, BCL2, C20orf204, COPZ2, PARP10, SLC2A5, SOX4, CENATAC, GFI1B, NMUR1, TUBB8B, KCNK4, TUBA3D, ALOX15, ARHGAP40, EDN2, CD79A, PROB1, PFN4, SQSTM1, CAMK2B,
METTL21C, HBA1, KASH5, CD6, PDE5A, S100A1, AKR1B10, OLIG1, OR1M1, TP53I11, AIFM3, CEACAM16, GPR75, GTF2A1L, MSX1, RHCG, PTPRN, SLC4A3, RANGAP1, FZD1

Silenced gene: ANAPC16
